# LJP006 MDAMB231 3H-radicicol-0.04

Organism: Homo sapiens
Source: Enrichr library LINCS L1000 Chem Pert
Set type: genes differentially expressed after treatment with a drug or compound
Resource: https://clue.io/

Up-regulated or higher (26):
ACTA1, AKR1C1, AKR1C2, AKR1C3, ALDH1A1, CCN2, DAPK1, DIO2, DNAJB1, DUSP22, GCNT3, H2BC8, HSPA1A, HSPA6, KLK11, MYBPC1, NEFH, NLGN4X, PLAC8, PLK2, PYCARD, RGS2, TBX2, TMSB15A, TNNC1,
TSPAN8

Down-regulated or lower (35):
- ALDH1A3 (aldehyde dehydrogenase 1 family member A3)
- SPP1 (secreted phosphoprotein 1)
- IRF8 (interferon regulatory factor 8)
- ID1 (inhibitor of DNA binding 1)
- KCNJ16 (potassium inwardly rectifying channel subfamily J member 16)
- TLR4 (toll like receptor 4)
- SESN1 (sestrin 1)
- PCP4 (Purkinje cell protein 4)
- TCF4 (transcription factor 4)
- PRKAR2B (protein kinase cAMP-dependent type II regulatory subunit beta)
- LAP3 (leucine aminopeptidase 3)
- GBP1 (guanylate binding protein 1)
- VTCN1 (V-set domain containing T cell activation inhibitor 1)
- VCAN (versican)
- CEACAM6 (CEA cell adhesion molecule 6)
- PLIN1 (perilipin 1)
- WARS1 (tryptophanyl-tRNA synthetase 1)
- IDO1 (indoleamine 2,3-dioxygenase 1)
- PPP1R16B (protein phosphatase 1 regulatory subunit 16B)
- CCL19 (C-C motif chemokine ligand 19)
- S100A2 (S100 calcium binding protein A2)
- ADH1B (alcohol dehydrogenase 1B (class I), beta polypeptide)
- MICAL2 (microtubule associated monooxygenase, calponin and LIM domain containing 2)
- BLNK (B cell linker)
- POSTN (periostin)
- IGHM (immunoglobulin heavy constant mu)
- KRT15 (keratin 15)
- CP (ceruloplasmin)
- TRAC (T cell receptor alpha constant)
- GPNMB (glycoprotein nmb)
- TRD (T cell receptor delta locus)
- SLC7A7 (solute carrier family 7 member 7)
- ALDH2 (aldehyde dehydrogenase 2 family member)
- MMP9 (matrix metallopeptidase 9)
- FGFR3 (fibroblast growth factor receptor 3)
